Organism: Mus musculus
Source: Enrichr library HDSigDB Mouse 2021
Set type: gene signatures collected for Huntington's disease research
Resource: https://www.hdinhd.org/

Genes (1718):
Dmp1, Mast4, Olig1, Smyd2, Cdc42ep1, Dio2, Cisd1, Rgma, Tmem229a, Nwd1, Scrg1, Sall2, Ccser2, Tmem205, Csgalnact1, B3galt1, Foxp4, Ssx2ip, Oaz2, Abcd4, Acss1, Stom, Slc22a17, Vcl, Ikbip,
Selenbp1, Pgk1, Sfxn1, Pfkm, Oxnad1, Nr2e1, Bmp1, Mapk8ip3, Tenm4, Trip4, Mocs2, Psd3, Arap2, Plxnb1, Aak1, Pdlim7, Gng11, Tm7sf2, Ldhb, Dok7, Phf21b, Nhsl1, Mtif2, Slc25a3, Rufy2,
Ccdc66, Hbegf, Sesn3, Pradc1, Cibar1, Vps37d, Fastk, Klhl5, Fam184a, Phf21a, Acbd4, Bcam, Ptpn13, Mboat2, Gabrb1, Rnf182, Plekhh3, Sbk1, Slc7a10, Heyl, Maob, Mfap3l, Mpv17, Paqr8, Psmb5,
Them4, Mgll, Klhdc9, Kif21a, Galnt18, Appl2, Egfl8, Nipa1, Cd99l2, Igdcc4, Ctif, Fam181a, Coq9, Ttc7b, Tubb2b, Fndc5, Ndufs1, H2ac19, Ak3, Pkd2, Nudt10, Tmem98, Acad11, Plpp7, Tceal3,
Tmem44, Emc7, Npas3, Coq7, Rora, Jag1, Metrn, Nsmf, Unc13c, Gcat, Slc13a5, Wdr47, Tle2, Sod1, B9d1, Tspoap1, Gcsh, Slc68a1, Adora2b, Klhl28, Pcyt2, Rbbp9, Papss2, Ppp2r5a, Irak1bp1,
Aacs, Emc9, Ppp1r3c, Tmem63b, Nek8, Ryk, Rtl8a, Pcolce, Iglon5, Rasl12, Gnao1, Ptgis, Polr3h, Ift122, Crim1, Ahdc1, Cadm4, Ubr7, Mansc1, Ephb1, Col1a2, Aqp11, Mrpl44, Hyal2, Gpam,
Mmp14, Aplp2, Cox7b, Gucy1b1, Cobll1, Znrf3, Tmem41b, Tesc, Rara, Kptn, Nap1l5, Ndufa5, Galnt16, Ndufv1, Sdr39u1, Thbs3, Pcdh1, Cep19, Trps1, Prxl2a, Aif1l, Mras, Eci1, Mapt, Npdc1,
Ptrh1, Porcn, Trip10, Pdlim5, Maip1, Mt3, Dbp, Mylk, Fahd2a, Smdt1, Prdx6, Crispld2, Epm2aip1, Nrxn1, Ptprt, Ide, Asic2, Uqcrfs1, Asap2, Hspa2, Dnai1, Uqcrc2, Snx21, Tmem184c, Ndufa13,
Men1, Gja1, Spsb3, Por, Fam228b, Nr1h3, Lyrm4, Srgap3, Fkbp10, Inf2, Sdhd, Septin8, Smim20, Tmem218, Arhgap29, Ptpmt1, Lama2, Aco2, Hyal1, Gstz1, Mrps26, Slc39a14, Mtarc2, Lrrc75b, Prr5,
Kctd5, Trib2, Uqcr10, Cyp7b1, Pdp1, Asrgl1, Mtch2, Lgi4, Cox7a1, Syne1, Blzf1, Shisa2, Fut8, Mpv17l2, Cadm2, Sema7a, Zfp30, Gpr156, Psat1, Urod, Cpeb3, Fkbp3, Plekhb1, Rida, Fbxo10,
Fndc4, Mfge8, Cyc1, Garem2, Ddhd1, Arl6, Tcf7l2, Igsf21, Dnm1l, Kcnd2, Cycs, Hlf, Nfib, Oaf, Cluh, Scg5, Sparcl1, Hhatl, Ubiad1, Suclg1, Wls, Ahcyl1, Pnisr, Cnr1, Ppp1r3d,
Bche, Nsg1, Aldh5a1, Adgrb2, Sqle, Gpc1, Tubb4b, Ddt, Suox, Nck2, Plcd1, Zic1, Aqp4, Wrnip1, Sned1, Aph1a, Ncoa1, Rnf215, Rhou, Mrps6, Efna1, Snx32, Naaa, Zdhhc18, Acox1,
Tmcc1, Actn4, Abcg4, Tex264, Nhlrc1, Adgrb1, Shisal1, Timm17a, Pcdhga9, Rfx4, Ngef, Armc6, Acadvl, Agk, Shisa4, Ankrd12, Mkks, Cpe, Lama5, Gulp1, Tagln3, Mrpl55, Acsl3, Pigg, Rrs1,
Pitpnc1, Nif3l1, S100b, Cmss1, Adora1, Trpt1, Tuba4a, Foxs1, Chrdl1, Sox2, Pcbp4, Lxn, Macf1, Ezr, Inppl1, Il18, Retsat, Slc6a1, Igf2r, Smarcc2, Slc2a4, Gstt1, Ift43, Gpt2, Tpmt,
Tom1l1, Fads2, Arhgef10l, Acsl6, Cops3, Fam20a, Ggact, Aldh4a1, Zdhhc12, Mrpl18, Mprip, Pnpla6, Cpne2, Eola1, Gria2, Etfb, Rnf6, Mmd2, Ntsr2, Fars2, Izumo4, Actr10, Arhgef26, Tagln, Fah,
Scrn2, Kcnab1, Nkd1, Chpf, Slc38a3, Slc25a4, Gprc5c, Tspan5, Mdga2, Dtna, Cox11, Zfyve21, Cntn1, Rhoj, Sdhb, Rom1, Hip1, Btd, Pdxp, Tmem80, Lurap1, Nphp3, Alcam, Zc2hc1a, Vldlr,
Sirt4, Ctnna1, Gabrg1, Zcchc12, Pomgnt2, Mgst1, Elp4, Wasf1, Stxbp6, Tgfb3, Sfxn5, Fgfrl1, Fzd1, Cnn3, Glrb, Abhd18, Kcnq1ot1, Apoc1, Pttg1, Gpsm2, Zscan21, Gca, Ehbp1, Maged1, Fam110b,
Tubb2a, Mcur1, Miga2, Glrx2, Plin3, Cacna2d2, Grm3, Dab1, Gpr37l1, Aldh1a7, Slc67a1, Epdr1, Limd1, Gtf2ird1, Shd, Ppp2r2b, Arhgef25, Emc3, Tmem53, Zeb1, Aph1b, Slc6a9, Inhba, Tomt, Chst10,
Cers5, Folh1, Slc6a11, Sgcb, Kcnk1, Pth1r, Ift57, Gucy1a1, Ass1, Myl4, Fdxr, Elovl7, Aldh1l1, Wnt7a, Cipc, Slc1a3, Vdac1, Hmgn3, Rufy3, Chchd6, Pard3, Gpd2, Msantd4, Otub2, Amacr,
Mpv17l, Iqsec1, Mmd, Hopx, Mir100hg, Ankrd46, Gli3, Dap3, Fam20c, Kif1a, Lrp4, Pcdhb22, Perp, Chst1, Itgav, Tmem25, Rasgrp2, Slc25a29, Smpd1, Mtfp1, Slc6a8, Itgb8, Kyat1, Hspa4l, Srebf1,
S100a16, Sash1, Atp2b2, Agpat5, Sil1, Rpusd3, Pnck, Abat, Adcyap1r1, Ccnd3, Ampd2, Acaca, Serpinh1, Cavin1, Emsy, Efs, Rarg, Ikzf5, Cdc42ep4, Kcnn2, Homez, Tle1, Stk38l, Snx14, Pcdh10,
Yap1, Spon1, Acap3, Neo1, Slc20a2, Myl6, Amot, Plin4, Slc25a42, Fbxo31, Fam171b, Pxmp2, Gpm6a, Vangl1, Pcdhb13, Pgam1, Dkk3, Rpe65, Fbln1, Kcnj16, Ttyh1, Flywch1, Grhl1, C1qtnf5, Rftn2,
Snapc3, Adam23, Tmem201, Upp1, Ddit4l, Hspb8, Ncan, Slc35g2, Gstm2, Pex11a, Ppp2r5b, Sh3bgrl, Nbeal1, Rab30, Prkn, Nmnat1, Fam171a1, Apc, Tmem35a, Cntfr, Arhgef4, Nedd4, Efhd1, Paqr6, Pacsin3,
Ccdc28b, Gjb2, Gfap, Carmil1, Ddit4, Amer1, Sox9, Rnf208, Hdhd3, Bod1, Agpat3, Ripor2, Ccdc9b, Eml1, Enho, Lrtm2, Pamr1, Cxcl14, Sema3f, Stard7, Aen, Cbx5, Ap3b2, Mvk, Slc5a6,
Gjb6, Acadl, Ptprf, Plagl1, Tmem177, Il34, Alg2, Irs1, Fgf1, Afg1l, Dhrs7, Ptk2, Fbxo2, Xpnpep1, Lsamp, Tgfb2, Lysmd2, Nrip2, Elovl2, Wipi1, Rcor3, Haghl, Ube2b, Npy1r, Tlcd5,
Lhpp, Tmem115, Cspg5, Eva1a, Tmem129, Wasf3, Bex1, Astn1, Msi2, Lynx1, C1qtnf12, Tet1, Lrrc32, Ubqln2, Naa15, Sumf2, Zhx3, Stard13, Nr2f1, Ehd2, Mrps34, Net1, Ap5s1, Cspg4, Timp3,
Bcar1, Fzd4, Lime1, Adora2a, Zer1, mt-Nd4, Rgs4, Glis2, Klf9, Nr1d1, Chic1, Steap3, Mpped1, Syne2, Sgip1, Rhbdf1, Entpd2, Clip3, Diras2, Igsf1, Htra1, Tns2, Bmpr1b, Fdx1, Msantd3,
Nt5c3b, Ttc8, Vdac3, Mdh2, Ptges2, Septin11, Garem1, Fbxo44, Six5, Avpi1, Myh11, Arhgef17, Tlcd1, Kif1c, Slc7a11, Agl, Bcan, Dpysl4, Prss50, Crb2, Tbrg1, Marchf6, Snord123, Foxg1, Traf4,
Runx1t1, Gabarapl1, Kcnip3, Gpr20, Cc2d2a, Atp6v0a1, Tmub1, Pabpn1, Slc41a1, Zmat3, Cmtm5, Chchd3, Scg3, Dgcr6, Bcl6, Ndufs5, Colgalt2, Lrig1, Ddx25, Rab3a, Slc39a12, Abhd11, Kank2, Rbpms2, Pdk4,
Fstl1, Prdm5, Tbc1d19, Abhd14b, Sorl1, Pgm1, Elmod3, Cacna2d1, Als2cl, Megf10, Gprc5b, Efemp1, Tiparp, Mfsd2a, Rnft2, Insr, Cox5a, Ndufa12, Idh3a, Pmvk, Thrsp, Grin2c, Hrc, Itga7, Myorg,
Arhgef9, Camk2n1, Osgepl1, Aox1, Cyb5b, Ndufb10, Xylt2, Tmem198b, Kifc3, Dexi, Nkain4, Plpp3, Pigp, Phka1, Fam163a, Prodh, Hr, Kcnn3, Fam162a, Pipox, Pdgfrl, Rhpn2, Chst2, Rgcc, Clu,
Septin9, Btrc, Tsen34, Aplp1, Tctn2, Csl, Bcl2l2, Cbs, Pcmtd2, Prrc2b, Cideb, Rcn2, Hibch, Trpm3, Kyat3, Gdf10, Thra, Ktn1, Sncg, Cdadc1, Fez1, Rangrf, Aspg, Etv4, Mpst,
Tspan12, Ano1, Myo6, Pou2f1, Tst, Pigs, Metap1d, Emp2, Kdm5b, Hadhb, Kcnk10, Nrarp, Sbsn, Eci3, Il17rd, Dpy19l3, Notch3, Mterf2, Ncam1, Rgs20, Eps8, Pfkp, Gapdhrt2, Fgfr1, Hibadh,
Slc29a2, Mphosph8, Rev3l, Apoo, Tinagl1, Chchd10, Klhl32, Tusc3, Ctnnd2, Elmo2, Gtf2i, Slc35e4, Mapre2, Fgfbp3, Alpl, Cpt2, Per3, Irag1, Rab11fip3, Psma4, Klhl13, Hunk, Lonp2, Ppa2, Ptprz1,
Selenom, Tom1l2, Ube2v2, Lrrc58, Slc15a2, Tob1, Asphd2, Slc22a23, Tspyl4, Tspan3, Ecsit, Ppp1r1b, Slc25a46, Nlgn3, Acaa2, Snap47, Drp2, Id4, Glud1, Pxmp4, Hes5, Lamb2, Ckb, Gstm4, Ddo,
Bmpr1a, Agt, Ndufv2, Dolk, Nlgn2, Ghr, Jagn1, Cdc42bpa, Trim9, Cbx6, Dhrs13, Tfrc, Trmt9b, Mageh1, Gale, Vezf1, Acsbg1, Mid1ip1, Ocrl, Pard6g, Gldc, Jkamp, Prkaa2, Gstm5, St8sia5,
Pfdn1, Prdx2, Tgfb1i1, Slc48a1, Pdha1, Nxn, Snx33, Nln, Gpc5, Gramd4, Nbl1, Tmem59, Abcd3, Sdsl, Antxr1, Fxn, Gys1, Pigc, Shroom2, Slc8a2, Ptch1, Sc5d, Serinc1, Cd248, Pgap4,
Acot11, Tmem132a, Mgp, Bcr, Mrpl45, N4bp2, Slc25a34, Pfn2, Slc4a8, St6galnac5, Idi1-ps1, Frmpd1, Efr3b, Ube2e2, Atp6v0e2, Lcat, Atf5, Cpped1, Wscd1, Bbs4, Nup37, Kbtbd11, Morn4, Fbxo21, Tcaf1,
Thyn1, Pi4ka, Gphn, Grm4, Serhl, Zdhhc17, Ift81, Dync2h1, Wnt5b, Meis2, Pls3, P3h4, Diaph3, Ogn, Vim, Tmbim1, Atp1b2, H3c13, Cd320, P4ha2, Osbpl5, Nt5dc3, Rfng, Adra2a, Aifm3,
Tkt, Nacc2, Klhl8, Tpm1, Kantr, Gaa, Gper1, Tmem18, Mdh1, Zbtb20, Ddr1, Fxyd1, Ttc3, Nckap1, Rasgrp1, Golga1, Cox6c, Slc14a1, Bace1, Tead1, Phgdh, Dbi, Kcnb1, Ndp, Amer2,
Ank2, Btbd17, Arl3, Abtb2, Lmo1, Naprt, Srxn1, Plcb1, Timp4, Rgs5, Cap2, Rsph9, S1pr3, Rhbdd3, Esyt2, Ammecr1l, Bpnt2, Erlec1, Spef1, Lrrn2, Gpm6b, Clmn, Mthfd1, Pmm1, Pex13,
Hspb2, Baalc, Pik3ip1, Zranb2, Rcn3, Ccdc190, Ndufb2, Olfml1, Hpdl, S100a13, Rdh5, Lgals6, Flrt1, Ccdc85a, Inpp5a, Slco1c1, Sfxn4, Sat2, Dctn4, Hacd2, Enah, Oplah, Ankrd29, Slc13a3, Lhx2,
Rorb, Mlc1, Il33, Ndufb4, Gdpd2, Dhcr24, Tmem242, Slc22a4, Fndc10l, Nedd4l, Chadl, Kcnq4, Cald1, Unc45a, Hsd17b7, Csrp1, Pitpnm2, Fgfr3, Kctd15, Slc33a1, Jakmip1, Alkbh7, Efemp2, Dclk2, Fat1,
Gykl1, Ugp2, Pld2, Pdlim3, Gstk1, Tmod2, Nr2f2, Mat2a, Lamc1, Ephx1, Dipk1b, Phyh, Col5a3, Stox2, mt-Nd4l, Rcan2, Ehd3, Myl9, Fdps, Gpr37, Fzd2, Synm, Erg28, Fermt2, Ranbp3l,
Slc27a1, Cnnm2, Ltbp3, Clasp1, Ednrb, Scara3, Nrxn2, Ccnd2, Robo1, Mark1, Tbc1d2, Nr1d2, Slc30a10, Ggt7, Zmym5, Aimp2, Pcgf5, Tfb2m, Cd63, Dld, Cnih1, Ttyh3, Dnpep, Igsf11, Uqcr11,
Dag1, Atl2, Agrn, Myrip, Fem1a, Plaat3, Atp2a2, Glul, Calm1, Maneal, Lrfn4, Gpr153, Ccdc141, Dbn1, Acacb, Slc25a33, Smarcd3, Nfia, Fgd6, Sfrp5, Chpt1, Ccdc88a, Daam2, Tyw5, Dhtkd1,
Hip1r, Zcchc24, Mnmip1, Rhcg, Lrrc4b, Tmem106b, Aldoc, Apba2, Rnd3, Coxfa4l2, Caskin2, Prim1, Pdhx, Aldoa, Sh3pxd2b, Sptan1, Sdc2, Ndrg4, F3, Hapln1, Akt2, Ndufs7, Ngrn, Lrfn3, Fkbp14,
Cfap20, Igfbp2, Ppp1r3g, Rnpc3, Gpt, Tnrc6a, Enpp5, Col16a1, Crot, Slc26a6, Tnfrsf19, Acot6, Rnf24, Fabp5, Gja4, Angptl4, Stard4, Kdg4, Heph, Sox1, Sh3glb2, Hsf2, Prkd1, Axl, Tshz1,
Tecpr1, Lgi1, Slc5a3, Lypd6, Pou3f3, Pdk2, Kcnc4, Aldh2, Tjp2, Olig2, Wnt7b, Nudt19, Mpdu1, Tmem50b, Mmp11, Hdac7, Prdm16, Add3, Sec14l2, Lpp, Rarres2, Greb1, Asb8, Mfn1, Atp1a2,
Tfcp2l1, Bhlhe40, Id3, Sspn, Timm9, Capn2, E2f6, Osbpl1a, Rbms2, Mdk, Cfap36, P4htm, Cmbl, Acat2, Slc4a3, Cpeb4, Serping1, Pclaf, Mcrip2, Micall2, Rasl11b, Fads3, Phlda3, Rhot2, Apoe,
Tmed1, Foxo1, Orc6, Syn2, Ndufc1, Stk39, Bmp7, Farp2, Sema4a, Syde1, Slc1a2, Arrb1, Hk1, Mtcl1, Ephb6, Ndufb6, Prdx1, Parm1, Grik5, Pgp, B3glct, Msmo1, Sft2d3, Snapc2, Lims2,
Fbln2, Grina, Mdga1, Prrt1, Pkd1, Dchs1, Nfat5, Ddc, Mllt10, Mrps31, Spag9, Sod3, Decr1, Hadh, Bdh2, Adgrb3, Prelid3a, Mapre3, Sdf2, Hacd3, Wnk2, Arl2bp, Tafa5, Etfa, Ctnna2,
Gramd1c, Bckdhb, Sod2, Vmac, Stimate, Anxa5, Mro, Atp13a5, Ccn2, Lancl2, Rdh11, Limch1, Tprkb, Gabbr1, Dock1, Hdac4, Dlat, Fdft1, Tle6, Oat, Ndrg2, Pde8b, Fam181b, Bicd1, Hmgcs1,
Dpm1, Gng12, Dusp22, Aoc3, Slc16a11, Hsd11b1, Igsf3, Rnd2, Cntln, Adcy2, Celsr1, Lingo4, Pygm, Mtx3, Adgrl1, Ak4, Abcb9, Ndufb7, Gna11, Cend1, Zbtb37, Fahd1, Afap1, Epn2, Omg,
Ece1, Wtip, Zfpm2, Mul1, Ralgds, Echdc2, Mcts2, Xpr1, Pcdh18, Map2, Gdap1l1, Cdh2, Ddah1, Pla2g7, Lrrn1, B3gnt2, Echs1, Cdc14b, Pcdh19, Bdh1, Maged2, Ptprg, Ndufc2, Ccdc32, Itih3,
Bcl2, Pax6, Tmem14a, Apc2, Akap7, Sox21, Dclk1, Myom3, Tpm2, Slc4a4, Pdhb, Il17rc, Cdc16, Tcf4, Wwc2, Clcn2, Ogt, Tomm40, Kifap3, Boc, Mrpl47, Crebl2, Oscp1, Pam16, Tmem38a,
Hacd1, Smpd4, Dmrta2, Zdhhc21, Me3, Ndufa8, Slc12a4, Klf15, Lrrk2, Eno1b, Rasa2, Aass, Vasn, Lix1, Nrcam, Selenow, Foxred2, Mtss2, Cacfd1, Prex2, Dido1, Desi2, Smpd2, Fam222b, Ogfod3,
Tmem263, Ntm, Tmem47, Sobp, Cbr3, Fam216a, Mapda, Hey1, Nnat, Tspan7, Dbx2, Kctd17, Pik3r3, Rai1, Rbp1, Fam107a, Psph, Me1, Fzd10, Unc119, Rb1, Ggps1, Hook3, Apln, Zfr2,
Fbxo8, Lgalsl2, Tram1l1, Sox8, Abca5, Vegfa, Hsdl2, Ppara, Zkscan3, Magi3, Atp1b1, Eogt, Smtn, Pou3f2, Slc7a4, Srsf1, Tmtc2, Pcdh17, Abhd4, Ptn, Ttbk2, Lmcd1, Vcam1, Phkg1, Nrbp2,
Lias, Clcn3, Sirt5, Abhd8, Mrps22, Khdc4, Paqr7, Aldh6a1, Cldn12, Actr3b, Cers4, Igfbp5, Eva1c, Adk, Cacna1c, Mpped2, Wwc1, Luzp2, Crip1, Gatad1, Dner, Rab34, Zfp41, Rarb, Slc2a10,
Synj2bp, Gpr19, Rap1gap, Trak1, Cavin3, Tlcd4, Mvd, Thy1, Tspan6, Acot1, Sema4b, Rras, Cpq, Paqr4, Ldlr, Frem2, Thnsl2, Ate1, Serpini1, Septin7, Ackr3, Ppa1, Zbtb16, Abhd17b, Kcnj10,
Pdgfrb, Ramp1, Gfra2, Dlg3, Tm2d3, Crtc3, Ckap5, Hepacam, Grk3, Ndufv3, Arhgap21, Ralgapa1, Gjc2, Ndufaf6, Cpeb1, Mlst8, Gli1, Cth, Dmwd, Bicc1, Ndufb9, Pcdhb20, Tulp3, Ankrd28, Sirt3,
Ttyh2, Ndufs3, Crym, Klf12, Dtx1, Fbrsl1, Mmut, Nsdhl, Coro2b, Fezf2, Hdgfl3, S100a1, Txn2, Pde9a, Hacl1, Pgghg, Tmx2, Enkd1, Rraga, Prkag2, Cox7a2, Scrn1, Slc20a1, Slc25a18, S1pr1,
Cdc25b, Tpi1, Myh14, Akt3, Elovl5, Tril, Mapk10, Brinp3, Higd1b, Acadsb, Raver2, Phactr1, Cdh19, Etnppl, Fjx1, Itpr1, Fmc1, Mgat3, Farp1, Phldb2, Hif3a, Pip4p2, Cog7, Tmem9, Palld,
Herc3, Egfr, Pacrg, L2hgdh, Arhgef19, Hmgb3, Tox, Mocos, Tbcel, Tank, Ptar1, Gpr162, Gdpd1, Slc35d1, Cdh4, Fads1, Gpd1, Pcdh20, Dzank1, Ift27, Kbtbd4, Evc2, Myo10, Twsg1, Cpt1a,
Sardh, Tnik, Zwint, Cry2, Tef, Tsen15, Rlbp1, Ephx2, Inhbb, Mcc, Dhcr7, Rapgef3, Nat8f6, Cnn1, Prnp, Pars2, Vat1, Ccn1, Purg, Arhgap35, Tmc7, Endog, Pygb, Proca1, Pstk,
Zbtb5, Ntrk2, Tom1, Ttc14, Wwtr1, Pafah2, Ivd, Ccdc80, Lrrc8a, Pbxip1, Atp5pb, Rcor2, Tmem51, Arhgef12, Kank1, Stt3b, Dancr, Amigo1, Syt11, Dgkb, Pdpn, Fat3, Fzd9, Bcar3, Smpdl3a,
Acss2, Vwa8, Lmo4, Laptm4b, Ctdspl, Ptprs, Fam8a1, Gdf1, Pcsk6, Pantr1, Ednra, Kansl3, Camk2g, Repin1, Dpysl3, Cldn10, Mospd1, Hdhd2, Acta2, Tmem121, Vtn, Trim32, Phlpp1, Arx, Rnf139,
Elovl6, Itpa, Sorbs1, Fabp7, Pfn4, Sik3, Nfyc, Gpr146, Csdc2, Sec61a2, Ltbp1, Ndufaf4, Aldh7a1, Katnbl1, Zic2, Strip1, Spsb4, Wfs1

Gene list: Genes Enriched In Astrocytes Vs Microglia Or Oligodendrocytes PMID23954174
Study: PMID:23954174
